# Crispr-Cas9 Knockdown Rbm48 K562 GSE156471 1

Organism: Homo sapiens
Source: Enrichr library RNAseq Automatic GEO Signatures Human
Set type: genes differentially expressed between conditions of a GEO RNA-seq study

Up-regulated or higher (250):
PLAAT1 TMUB1 POU2F2 NICOL1 RNF43 TOR4A CPVL BCL9 TPGS1 LRCH2 MAGEA8 MRAS C5orf58 IER5L ZNF738 BCL7C AC018755.16 SERTAD1 HMX3 RFLNB PRXL2A RILP GLIS3 ESRRA ST8SIA4
EFHD2 RFPL4B PLEKHJ1 HERC2P10 KLHL41 CST3 ENC1 LRRC28 CES1 UPB1 RP11-80H5.5 CYP2A6 UBALD1 SCIN AL513122.2 LRP11 SAMD5 BSG LIF EFHD1 CD99 FSTL5 KCTD5 NPDC1 HEY2
HPGDS VPS51 GYG2 AC069513.1 AC009237.8 ZNRF2P1 TMEM108 PIK3R2 ARF5 PAK4 GJD3 IL17RB TRADD VPS9D1 RALGPS2 ASAP2 PRKCH ATP5F1D NT5C TMEM216 LATS2 PKD1P1 ARMC9 BICRA SYTL5
TCF15 ZNF428 PTHLH RYR2 MED22 LAMC3 DYRK1B TSR3 MYO6 MATCAP2 MME CYP1D1P SYS1-DBNDD2 TP73 ZNF580 BICDL1 S1PR3 ATP6V0C SLC20A1 ASB18 MGRN1 ABHD17C JUND IER5 PPM1F
EYA1 CSRNP1 EEF1A1P11 NDN NRG3 LYL1 ACP3 ZC3H12A ZNF787 SUMO1P1 CDIPT ZNF486 GGN ID2 CNR1 PKHD1L1 SOCS1 PPP1R26 E2F2 PDK3 MEX3D BATF P2RX5 EPHB4 CCDC102A
H1-10 C11orf96 MIDEAS TRIM8 TMEM238 FAM174C DPM3 CABLES1 SAC3D1 CTU1 MAGEA9B RIPK3 BAIAP2L1 RELL1 MIDN EIF4BP6 FMC1 ENDOG SLC7A3 NENF NR2F6 ZNF880 SIRT7 FDXR OSBPL10
CEBPB TBC1D1 SYPL2 SCAND1 CEBPD ADGRA3 NUDT8 BTNL9 SEPTIN9 IL4R CLEC11A ZDHHC23 ARSL CD9 MMP15 FHIT ANKRD30BL SRF PVR BMX SOX12 SNCA POF1B CTDSPL PKP2
FAM178B PIK3AP1 TSPAN33 UBE2S ZNF467 SCG2 REX1BD IGFBP4 CA2 SLC7A5P1 GABBR2 AVEN MUC12 PPP1R35 B3GALNT1 RHOXF2B CTD-3092A11.1 KRT19 AFP GCNT2 GCSAM NBL1 FHL2 SERPINB5 TRAPPC5
SPARC PTPN21 OPN1MW2 FOXG1 NPHP3-ACAD11 FGF13 LRATD1 PNPLA2 PKP3 IRF2BPL RP11-762I7.5 DSEL DENND2C C3orf52 ICAM5 RBPMS2 NSUN5 ZIC2 CHRNB1 CXXC5 COBLL1 CEACAM5 SP6 TGFB2 CYB5R2
FAM89B DNLZ ZNF775 WWC3 GP1BB BEND7 DENND5B ATG4D CSRP1 MTCO1P12 TRIR CHDH SAP30 MS4A4A TAF10 BNIP3P17 ZFHX3 ELL RALY PLPPR3 ADGRL2 SPATA13 GBX2 ID3 PBX1

Down-regulated or lower (250):
ABCA13, ABHD13, ABL2, AC018735.1, AC126365.1, ADAMTS20, ADAMTSL3, ADGRE2, ADGRV1, AGPAT4, AL354822.1, ALG10B, ANKRD62, AREG, ARHGAP42, ATF6, ATG2B, ATM, ATP11B, ATP8B3, AXL, B3GAT1, BCAT1, BCHE, BCL6B,
BIRC3, BMP2K, BMS1P1, BPTF, BRWD3, CACNB2, CAMK1, CAMSAP2, CCNYL2, CD96, CDH9, CEP170, CERKL, CERS6, CHMP1B2P, CKMT2, CLVS2, CNOT6L, COX7B2, CSGALNACT1, CTC-539A10.7, CTD-2021K4.1, CTD-2083E4.5, DAB2, DACH1,
DBT, DCAF10, DDAH1, DGKG, DGKH, DPY19L2P1, DSN1, DST, EDEM3, EIF4G3, EREG, FAM110B, FAM171A1, FBXO41, FGF2, FKBP7, FSIP2, GABRA2, GALNTL6, GBP5, GLB1L3, GLCCI1, GPATCH2, GPR135, GRAMD4P8,
GRIP1, HDGFL1, HMBOX1, HMGB1P3, HOOK3, HSPE1P10, HTN3, IL6, INO80D, ITGA4, ITGAV, ITGB1P1, JPH4, KCNE1, KCNMB3, KCNQ5, KCNT2, KLHL13, KLHL33, KLHL5, KRT12, LAMB1, LCOR, LIFR, LIG4,
LILRA5, LIPI, LNPEP, LRRK2, LTBP1, MACC1, MACF1, MARCKSL1P2, MCC, MED13, MEIS1, MGP, MIA3, MIB1, MKLN1, MPV17L, MTCO1P1, MTCO1P31, MTND5P28, MUC15, MYBPHL, NBPF5P, NDUFV2P1, NECTIN4, NF1,
NFAT5, NNMT, NPIPB4, NPIPB6, NRP2, ODF2L, OLR1, OR7E12P, OSBPL6, PAGE1, PALLD, PARD3, PAWR, PCSK5, PDE6C, PGR, PIKFYVE, PLAGL1, PLPP5, PLXDC2, POLR2KP1, PPARD, PREX2, PRR4, PSEN1,
PTGIR, PTPN4, PURB, RASL12, RBAK, RBM12B, RFX6, RHOBTB1, RIMKLBP2, RNF144B, RNF212, RNF217, RO60, ROBO1, ROBO2, RP11-1023L17.1, RP11-1134I14.2, RP11-153I24.5, RP11-157G21.2, RP11-203I2.2, RP11-203L2.3, RP11-266L9.4, RP11-313J2.1, RP11-342L8.2, RP11-420C9.1,
RP11-444E17.6, RP11-474D14.2, RP11-504P24.3, RP11-566K19.5, RP11-587P21.1, RP11-64C12.3, RP11-98J23.2, RP11-9J18.1, RP5-1198O20.5, RPL4P6, RPS6KC1, RXFP1, SCML4, SECISBP2L, SEMA3E, SERPINB10, SLC35F5, SLC36A4, SLC39A14, SLC44A2, SLC4A7, SLC7A11, SLCO4C1, SMCHD1, SMG1,
SMPDL3A, SNAP23, SPATA6L, SPTLC2, SSX3, SSX6P, STAC3, STC2, STX11, SYT1, SYTL4, TAOK1, TESPA1, TLE4, TM2D1, TM4SF20, TMEM181, TNFSF13B, TNN, TNRC6B, TOX, TPTE2P2, TRIM46, TRPC3, TRPS1,
TSPAN5, TTLL7, UBN2, USP26, USP44, UTRN, VCPIP1, VENTX, VPS13D, WWC2, XAGE5, XIRP2, ZBTB21, ZBTB37, ZNF302, ZNF366, ZNF385B, ZNF471, ZNF519, ZNF597, ZNF808, ZNF826P, ZNF844, ZNF878, ZYG11B

Study: GSE156471
